Organism: Homo sapiens
Source: Harmonizome dataset CMAP Signatures of Differentially Expressed Genes for Small Molecules
Set type: small molecule perturbation
Association: gene-small molecule associations by differential expression of gene following small molecule perturbation
Measurement: gene expression by microarray

Increased expression (97):
- GRIP2 (glutamate receptor interacting protein 2)
- ADH7 (alcohol dehydrogenase 7 (class IV), mu or sigma polypeptide)
- SZT2 (SZT2 subunit of KICSTOR complex)
- TFEB (transcription factor EB)
- ANKRD55 (ankyrin repeat domain 55)
- SLC11A1 (solute carrier family 11 member 1)
- ARHGEF28 (Rho guanine nucleotide exchange factor 28)
- DLX2 (distal-less homeobox 2)
- ADAM7 (ADAM metallopeptidase domain 7)
- MC5R (melanocortin 5 receptor)
- CXCL8 (C-X-C motif chemokine ligand 8)
- IQCC (IQ motif containing C)
- HERC2P3 (HERC2 pseudogene 3)
- GLIPR1 (GLI pathogenesis related 1)
- APOBEC3C (apolipoprotein B mRNA editing enzyme catalytic subunit 3C)
- PDZK1IP1 (PDZK1 interacting protein 1)
- ZFP36L2 (ZFP36 like 2 zinc finger CCCH-type)
- ART1 (ADP-ribosyltransferase 1)
- MAP2K7 (mitogen-activated protein kinase kinase 7)
- UBE3A (ubiquitin protein ligase E3A)
- P2RX7 (purinergic receptor P2X 7)
- RPS4Y1 (ribosomal protein S4 Y-linked 1)
- KCNA5 (potassium voltage-gated channel subfamily A member 5)
- POLL (DNA polymerase lambda)
- RAPGEF2 (Rap guanine nucleotide exchange factor 2)
- APOL6 (apolipoprotein L6)
- LLGL1 (LLGL scribble cell polarity complex component 1)
- PMS2P3 (PMS1 homolog 2, mismatch repair system component pseudogene 3)
- HOXA1 (homeobox A1)
- TTPA (alpha tocopherol transfer protein)
- DIO2 (iodothyronine deiodinase 2)
- PLK3 (polo like kinase 3)
- AKR1C2 (aldo-keto reductase family 1 member C2)
- ZNF76 (zinc finger protein 76)
- PMEL (premelanosome protein)
- CDH10 (cadherin 10)
- HSPB6 (heat shock protein family B (small) member 6)
- PTAFR (platelet activating factor receptor)
- ZBTB17 (zinc finger and BTB domain containing 17)
- LIMK1 (LIM domain kinase 1)
- C1orf21 (chromosome 1 open reading frame 21)
- GNG13 (G protein subunit gamma 13)
- DNASE1 (deoxyribonuclease 1)
- HECW1 (HECT, C2 and WW domain containing E3 ubiquitin protein ligase 1)
- GPR135 (G protein-coupled receptor 135)
- MAPK11 (mitogen-activated protein kinase 11)
- TTC38 (tetratricopeptide repeat domain 38)
- GRM8 (glutamate metabotropic receptor 8)
- EFCAB11 (EF-hand calcium binding domain 11)
- CNGB1 (cyclic nucleotide gated channel subunit beta 1)
- MPPE1 (metallophosphoesterase 1)
- HLA-DPA1 (major histocompatibility complex, class II, DP alpha 1)
- RPLP2 (ribosomal protein lateral stalk subunit P2)
- SLCO2B1 (solute carrier organic anion transporter family member 2B1)
- BUB1 (BUB1 mitotic checkpoint serine/threonine kinase)
- SLC26A4 (solute carrier family 26 member 4)
- SPRY4 (sprouty RTK signaling antagonist 4)
- POU2F2 (POU class 2 homeobox 2)
- CELF2 (CUGBP Elav-like family member 2)
- IRF4 (interferon regulatory factor 4)
- RUNX1 (RUNX family transcription factor 1)
- TREM2 (triggering receptor expressed on myeloid cells 2)
- ELAPOR1 (endosome-lysosome associated apoptosis and autophagy regulator 1)
- LY86 (lymphocyte antigen 86)
- TAFAZZIN (tafazzin, phospholipid-lysophospholipid transacylase)
- NR1I2 (nuclear receptor subfamily 1 group I member 2)
- IGHA1 (immunoglobulin heavy constant alpha 1)
- UBXN1 (UBX domain protein 1)
- KCNK10 (potassium two pore domain channel subfamily K member 10)
- SNX29P2 (sorting nexin 29 pseudogene 2)
- FBN1 (fibrillin 1)
- PAPPA2 (pappalysin 2)
- CASQ2 (calsequestrin 2)
- CCZ1 (CCZ1 vacuolar protein trafficking and biogenesis associated)
- NRL (neural retina leucine zipper)
- KRIT1 (KRIT1 ankyrin repeat containing)
- MBD2 (methyl-CpG binding domain protein 2)
- HYAL3 (hyaluronidase 3)
- GHRH (growth hormone releasing hormone)
- BIRC3 (baculoviral IAP repeat containing 3)
- NTM (neurotrimin)
- P2RX2 (purinergic receptor P2X 2)
- MUC8 (mucin 8)
- SLC1A7 (solute carrier family 1 member 7)
- MATN1 (matrilin 1)
- NPAS3 (neuronal PAS domain protein 3)
- ICOSLG (inducible T cell costimulator ligand)
- PKNOX2 (PBX/knotted 1 homeobox 2)
- THAP3 (THAP domain containing 3)
- GSDME (gasdermin E)
- IGSF6 (immunoglobulin superfamily member 6)
- ANGPT4 (angiopoietin 4)
- SLC19A1 (solute carrier family 19 member 1)
- DCTN2 (dynactin subunit 2)
- ADH1A (alcohol dehydrogenase 1A (class I), alpha polypeptide)
- WHRN (whirlin)
- SPTLC3 (serine palmitoyltransferase long chain base subunit 3)

Decreased expression (98):
KCNN2 HOXA4 XRCC2 ZNF551 H2AC15 ARHGEF17 SERPINB5 SYCP2 C1QTNF3 DCBLD2 OSGIN1 C14orf93 KCNN1 GPR143 HP1BP3 ITGA10 ONECUT2 RASSF8 RGS2 KREMEN2 MAPKBP1 ATP6V1G2 COQ8B CLEC4E GUSBP3
ZNF652 POPDC3 AP1S1 CFHR4 BCL2L2 AKR1B1 RALGPS2 B3GNT3 CD34 LINC03124 BTBD8 ZNF484 RPL10L TRAPPC14 ZW10 DYM GINS4 ALPK1 PRRG4 RFXAP CCDC71 STARD5 GNG4 HOXC11 BMP15
TBL1XR1 CCNK PYHIN1 FANCC KIF13A CLBA1 MOCS3 ABCB8 EGFL7 FBXL7 SLC17A2 TBX3 GK3 TNFRSF11A KIAA0319L GTF2H3 SUZ12P1 ACP3 IFI35 PLCXD1 KCNK5 TAOK1 ZNF701 MOB3B ZNF747
FAM120C RHBDD3 KLF7 RAB40AL ZDHHC14 CAMK4 FAABTP TARP DRD1 NELL2 CILP OR2B6 ARPIN BMP4 ACTL8 RNF125 IFNA17 KLHL25 TMEM120B TGFBR1 PLPPR1 TAF1 DLL3

Gene set: spiramycin-3938
